Organism: Homo sapiens
Source: Enrichr library LINCS L1000 Chem Pert Consensus Sigs
Set type: genes differentially expressed after treatment with a drug or compound
Resource: https://maayanlab.cloud/sigcom-lincs/#/Download

Up-regulated or higher (246):
ABCA8, ACAA2, ACE2, ACKR3, ACOT7, ACTC1, ADAMDEC1, ADH1C, ADIRF, ADM, AK4, AKR1C1, AKR1C2, ANXA3, ANXA6, APOA1, AQP1, ARAP2, ARG1, ARMCX2, BASP1, BCAT2, BEX3, BHMT, BIN1,
BIRC5, BPI, C3, C4BPB, CALCA, CAP2, CAPRIN2, CASP1, CCL19, CCNA2, CCNB2, CD93, CDC20, CDH1, CDK1, CDK4, CDO1, CEACAM1, CEACAM5, CEACAM6, CEACAM8, CFH, CH25H, CHST2, CILP,
CKS2, CLIC4, CLU, COL4A6, CPS1, CRISP3, CSE1L, CSRP1, CST7, CTSG, CTSL, CX3CR1, CXCL12, CXCL14, CXCL9, CYBB, DCLK1, DEFA4, DLD, DNAJB1, DSE, EFEMP1, ELANE, EPB41L4B, EPHB2,
EPHX2, ESR1, F3, FABP1, FABP4, FABP5, FAM162A, FASN, FCGBP, FGL2, FLNC, FNBP1L, FRZB, FSTL1, FZD5, G0S2, G3BP1, GATA3, GBP1, GCH1, GGH, GIMAP4, GIMAP6, GINS2, GLYAT,
GPX2, GSTA1, GYG1, GYS1, GZMK, HAMP, HBB, HILPDA, HMGB3, HMGCS2, ID3, IDO1, IFITM2, IFITM3, IGF1, IL32, INSM1, IRF1, JPT1, KCNE4, KIF1A, KIF1B, KIT, KRT20, LAPTM4B,
LGR4, LIPG, LOX, LRP2, LRRC17, LTF, MAP7, MARCKS, MATN2, MECOM, MGAM, MMP9, MNDA, MRPL58, MT1F, MXRA7, MYRIP, NACAD, NAMPT, NEFM, NELL2, NIT2, NKG7, NNAT, NNMT,
NUP85, OLFM4, OPHN1, PCK1, PCLAF, PCNA, PCP4, PDPN, PFKFB3, PHACTR2, PLA2G2A, PLCB3, PLXNC1, PODXL, PPP1R13B, PSMD12, PSMD6, PSRC1, PTCH1, PTGER4, PTPRCAP, PTPRN2, PTTG1, PXDN, RAB40B,
RBFOX1, RCN2, RESF1, RIDA, RPA3, RPS4Y1, RRAS2, RRM2, RTN1, S100A12, S100A8, S100A9, SCD5, SCG5, SCGB2A1, SCUBE2, SEMA6A, SETBP1, SFRP4, SLAMF7, SLC27A2, SLC75A1, SMARCA1, SNAI2, SOX17,
SRGN, SRM, SRPX2, SST, STC1, STMN1, SUV39H1, SYNGR3, SYT1, TARP, TAX1BP3, TBC1D16, TBC1D9, TCN1, TFF3, THBD, THBS1, THBS4, TMEM14A, TMEM176A, TMEM176B, TNFAIP6, TNNT1, TOP2A, TOX3,
TSPAN6, TTN, TTR, TUBB4B, TXN, TYMS, UBE2C, UGT2B15, UGT2B17, UGT2B28, UGT2B4, USP22, VBP1, VOPP1, VTN, ZBTB20, ZBTB38, ZIC1, ZNF586, ZNF587, ZWINT

Down-regulated or lower (245):
ATF3, TRAF4, RPL36, STK26, TTC3, DDAH1, PAPSS1, SLC9D1, KLHL24, SNAP23, ANXA1, HPCAL1, SFTPA2, KRT7, TFAP2C, TRAM1, PDIA3, ORAI2, VPS72, CD52, PLIN3, MGLL, TRIM2, CLEC11A, MEF2C,
ANKRD36, IL1RAP, SORBS2, TMT1A, CDR2, DEPTOR, PEG10, MTMR11, COLEC12, CLPX, THBS2, GULP1, ACOX2, FAM110B, SUSD4, CTSD, MYBL1, TSC22D3, MMP7, COMT, BHLHE41, LDHB, CHN1, TGFA, VCL,
EPS8, CLDN10, GRB7, ENDOD1, TRIB2, PTN, XYLT1, RNF144A, BMP7, ITGA3, SERTAD2, SERF2, FUCA1, DVL3, ZMAT3, PLA2G15, S100A7, MAGED1, CASK, ALDH3B1, POSTN, TES, COL11A1, PDE4A, CIB1,
PTGER2, PIK3CA, ZNF32, METRN, HGF, FAM3C, AZIN1, GSTP1, ANGPT1, DLST, CX3CL1, RCBTB2, CD82, ZBTB18, FADS1, PER2, FOXC1, PLD3, TFRC, LAMP3, CHEK1, SFTPC, HPSE, MSLN, IL27RA,
ZDHHC6, ARHGEF18, DLG5, RFX5, HOMER3, CTSA, PLCB1, ELF1, GPX7, MGP, HERPUD1, FHL2, OAT, ARHGEF6, KIF23, RAMP1, TPST2, UBE2A, DNMT1, ETV5, TBX3, MPP1, STARD3, ARHGEF3, TSPAN7,
SRC, UFC1, IDS, CST6, ZNF117, DDIT4, RNFT1, PACSIN2, RAB38, PSAP, ABCC3, PDGFC, P4HA1, PLAU, SFXN3, SLC1A1, LMNA, ST14, BEX4, COL10A1, SYCP2, TMED9, CDCA4, JAG1, TUBA1A,
MAP1LC3B, INTS7, CDC42EP1, PROM1, CCK, SERPINB9, ZNF365, ICAM1, CFD, ZNHIT6, BGN, RGCC, GGA1, SFTPB, OPN3, LMOD1, S100A10, A2M, PGAP3, SDC4, TREM1, EPN2, SFTPD, ITGB3, FABP7,
MKNK1, SH3BGRL, MXI1, MAOB, CTSE, GPC4, LAMC2, KRT19, SUSD5, SYNE1, TMC5, B4GALT6, ALDH1A2, TGM2, RUNX3, SH2B2, RFNG, PDE4B, CCL18, COL15A1, WFDC1, WIF1, CSTB, RARRES1, ALDH5A1,
BIK, FEZ1, NR0B1, ABI2, PIEZO1, CDKN2A, VPS28, MCOLN1, SERPINA5, ALDH1A1, HS3ST2, TAGLN2, CHST11, TPP1, DNAJC6, PLXNB2, CDK6, GADD45A, TXNIP, LMO3, NPTX2, HLA-DQA1, EFHD1, TSPAN8, TFPI2,
ADO, GPX4, APLP2, ASPH, SRSF5, NR2F1, PDE6D, UBR7, NOTCH3, EPHX1, PIK3R1, PAK6, CLIP2, OLIG2, TNIK, VIM, RIOK3, WNK1, EPHA3, TMEM135

Gene list: SA-424068
